Organism: Homo sapiens
Source: Harmonizome dataset Tahoe Therapeutics Tahoe 100M Perturbation Atlas
Set type: drug perturbation
Association: gene-drug perturbation associations by differential expression of gene following drug perturbation
Measurement: gene expression by RNA-seq

Increased expression (100):
ERO1A, HSP90AB1, GAPDH, PLOD2, TPM3, FMNL2, FNDC3B, NPM1, HSP90B1, KTN1, SAMD4A, TFG, GOLGA4, PYGL, IGFBP3, ZFAND3, ITGB1, TRA2A, MLLT10, USP3, CTNNA1, APLP2, IQGAP1, PDIA3, S100A10,
DOCK4, GPRC5A, FNBP1L, S100A6, ACTR3, ENO1, AKAP13, SYNCRIP, ARHGAP26, MSN, BCLAF1, ZBTB20, SLMAP, MATR3, SEPTIN7, FLNB, ANXA5, RBPJ, ROBO2, HSP90AA1, LPP, POTEF, MYH9, KIF5B, HNRNPA3,
LRRFIP2, NFAT5, UBA6, SERPINE2, PDIA6, PGK1, RAB6A, NCKAP1, SF3B2, CANX, CALU, CALR, RBM39, FXR1, HSPA5, CDC73, CSDE1, CCNL1, ARID4B, HDGF, NEMF, KMT2E, TRIO, EPRS1, PSMD14,
SOD2, SEC63, NDRG1, BIRC6, CAMK1D, LDHA, PPFIBP1, PTPN14, PARD3, STC1, UGCG, PRR16, WAC, MAP4K4, STAM, PPP3CA, LUC7L3, PTPRJ, ZNF292, TNIP1, SCD, SPAG9, CSGALNACT2, APBB2, DNAJC5

Decreased expression (100):
MT2A, PM20D1, GRAMD1B, TXNRD1, TMSB10, FTL, TM4SF1, HDAC9, TFPI2, KYNU, SLC38A2, DSCAM, EGR1, NTN4, RPL19, THSD4, CYP1B1, OSMR, KLF6, ARIH1, SLC7A11, RPL36, NABP1, IER3, AGO2,
RPS19, SEMA3C, BICC1, PABPC1, IGF1R, IGF2, NCOA7, SVIL, SPIDR, PPP1R10, ZNF804A, NR4A2, MTHFD2L, PITPNC1, RPS8, BICD1, VMP1, BMP5, MCL1, RPS29, RPTOR, WWOX, FTH1, SQSTM1, SEMA3A,
RPL37A, RPLP1, BHLHE40, EEF2, RPS12, RPL23, NFE2L2, HNRNPA2B1, MAML3, GLIS3, MAP3K20, RHEB, RPLP2, NRG1, RFX3, ATP5F1E, CYP24A1, ARL6IP1, TFPI, PPP4R3B, RPS27, CENPE, TAS2R14, ATP5F1B, SMAD2,
MKLN1, CXCL8, SERF2, EPGN, GNB1, NR4A1, RSPO3, ABL2, POLR2A, MIPOL1, CCL2, ADNP, NSUN6, RPS14, PCF11, RPS17, TDP2, TOP2A, HNRNPC, SPRED2, PPP2CB, AK1, PDE10A, INO80, LOC112694756

Gene list: Bosentan (hydrate)_NCI-H2030
Bosentan (hydrate) perturbation in NCI-H2030 cell line (Tahoe Therapeutics)
